Organism: Homo sapiens
Source: Harmonizome dataset Tahoe Therapeutics Tahoe 100M Perturbation Atlas
Set type: drug perturbation
Association: gene-drug perturbation associations by differential expression of gene following drug perturbation
Measurement: gene expression by RNA-seq

Increased expression (100):
- FTH1 (ferritin heavy chain 1)
- PHLDA1 (pleckstrin homology like domain family A member 1)
- ENO2 (enolase 2)
- MLPH (melanophilin)
- HLA-A (major histocompatibility complex, class I, A)
- RPL9 (ribosomal protein L9)
- RBCK1 (RANBP2-type and C3HC4-type zinc finger containing 1)
- COL5A1 (collagen type V alpha 1 chain)
- TIMP2 (TIMP metallopeptidase inhibitor 2)
- NABP1 (nucleic acid binding protein 1)
- INTS6 (integrator complex subunit 6)
- KDM6B (lysine demethylase 6B)
- PITPNC1 (phosphatidylinositol transfer protein cytoplasmic 1)
- COL7A1 (collagen type VII alpha 1 chain)
- KYNU (kynureninase)
- AGRN (agrin)
- IGFN1 (immunoglobulin like and fibronectin type III domain containing 1)
- C3 (complement C3)
- NFKB2 (nuclear factor kappa B subunit 2)
- NCOR2 (nuclear receptor corepressor 2)
- RPL37A (ribosomal protein L37a)
- LGALS3BP (galectin 3 binding protein)
- COL27A1 (collagen type XXVII alpha 1 chain)
- VEGFA (vascular endothelial growth factor A)
- MNT (MAX network transcriptional repressor)
- RHBDF2 (rhomboid 5 homolog 2)
- SLCO4A1 (solute carrier organic anion transporter family member 4A1)
- DLGAP4 (DLG associated protein 4)
- CYB5R3 (cytochrome b5 reductase 3)
- HELZ2 (helicase with zinc finger 2)
- KSR1 (kinase suppressor of ras 1)
- NR3C1 (nuclear receptor subfamily 3 group C member 1)
- PLXNA3 (plexin A3)
- PPFIA4 (PPFI scaffold protein A4)
- ZSWIM6 (zinc finger SWIM-type containing 6)
- TOP1 (DNA topoisomerase I)
- SLC4A7 (solute carrier family 4 member 7)
- SLC6A8 (solute carrier family 6 member 8)
- INF2 (inverted formin 2)
- ITGA3 (integrin subunit alpha 3)
- ADAMTS14 (ADAM metallopeptidase with thrombospondin type 1 motif 14)
- PLEKHA4 (pleckstrin homology domain containing A4)
- LENG8 (leukocyte receptor cluster member 8)
- STX1A (syntaxin 1A)
- NFE2L2 (NFE2 like bZIP transcription factor 2)
- TRIM25 (tripartite motif containing 25)
- SHISA5 (shisa family member 5)
- KLHL29 (kelch like family member 29)
- PCBP3 (poly(rC) binding protein 3)
- SH3BP4 (SH3 domain binding protein 4)
- MKNK2 (MAPK interacting serine/threonine kinase 2)
- GDF15 (growth differentiation factor 15)
- SH2B3 (SH2B adaptor protein 3)
- SEPTIN9 (septin 9)
- CTSL (cathepsin L)
- LOC102724023 (glutamine amidotransferase class 1 domain containing 3B)
- TMEM132A (transmembrane protein 132A)
- PPP1R18 (protein phosphatase 1 regulatory subunit 18)
- PHC2 (polyhomeotic homolog 2)
- PDLIM7 (PDZ and LIM domain 7)
- PDLIM5 (PDZ and LIM domain 5)
- NSRP1 (nuclear speckle splicing regulatory protein 1)
- MNMIP1 (manchette microtubule inner protein 1)
- CUL7 (cullin 7)
- HFE (homeostatic iron regulator)
- SOX9 (SRY-box transcription factor 9)
- ATP2B4 (ATPase plasma membrane Ca2+ transporting 4)
- RAB13 (RAB13, member RAS oncogene family)
- NTN4 (netrin 4)
- AEBP2 (AE binding protein 2)
- HBEGF (heparin binding EGF like growth factor)
- TJAP1 (tight junction associated protein 1)
- GDI1 (GDP dissociation inhibitor 1)
- KCNAB2 (potassium voltage-gated channel subfamily A regulatory beta subunit 2)
- EGFR (epidermal growth factor receptor)
- CPM (carboxypeptidase M)
- CPEB4 (cytoplasmic polyadenylation element binding protein 4)
- PMP22 (peripheral myelin protein 22)
- ATG2A (autophagy related 2A)
- ARFGAP1 (ARF GTPase activating protein 1)
- BCAR1 (BCAR1 scaffold protein, Cas family member)
- NCKIPSD (NCK interacting protein with SH3 domain)
- STC2 (stanniocalcin 2)
- ELL (elongation factor for RNA polymerase II)
- SIGLEC15 (sialic acid binding Ig like lectin 15)
- PPP1R13L (protein phosphatase 1 regulatory subunit 13 like)
- MIDN (midnolin)
- KDELR1 (KDEL endoplasmic reticulum protein retention receptor 1)
- KXD1 (KxDL motif containing 1)
- TM9SF4 (transmembrane 9 superfamily member 4)
- WDR59 (WD repeat domain 59)
- CEBPD (CCAAT enhancer binding protein delta)
- TRIM55 (tripartite motif containing 55)
- BCL6 (BCL6 transcription repressor)
- HMGA1 (high mobility group AT-hook 1)
- CPNE7 (copine 7)
- BRD4 (bromodomain containing 4)
- HSPG2 (heparan sulfate proteoglycan 2)
- SMOX (spermine oxidase)
- IL32 (interleukin 32)

Decreased expression (100):
FN1, VIM, SOD2, HSP90AB1, GAPDH, FRMD4A, PGK1, PDE10A, DST, ZNF292, TRIO, FNDC3B, VCAN, CADM1, CD44, PLOD2, COL6A3, SERPINE1, ANXA2, ELL2, PABPC1, MYH9, HSP90B1, RPS24, NAP1L1,
JMJD1C, IER3, B2M, TPT1, ITGB1, LAMP2, EDIL3, GOLGA4, LDHA, ENO1, SFTPA2, MYOF, EEF2, CANX, MARCKS, MXI1, SPTBN1, ERO1A, NAV2, UBC, UGCG, PTMA, DLG1, P4HA1, HLA-E,
SPAG9, QKI, AHNAK, SCD, HELZ, TMSB4X, YWHAZ, EIF4G2, HIF1A, ZFAND3, RPLP0, MKI67, DIAPH2, MORF4L2, CALR, NPM1, UBA6, IGFBP3, TUBB, ANLN, KDM3A, TMEM123, NUCKS1, RPLP2, ACTG1,
MAP4, IQGAP1, ATP13A3, RPL36A, SBF2, STAG2, APLP2, AKT3, AFF4, USP9X, FNIP1, TGFBI, PTPRK, SQSTM1, RAI14, RPS4X, ASAP1, BBX, TKT, EEF1A1, LPP, PLIN2, TOP2A, PARP14, TANC2

Gene list: Futibatinib_SNU-423
Futibatinib perturbation in SNU-423 cell line (Tahoe Therapeutics)
